Organism: Homo sapiens
Source: Enrichr library LINCS L1000 Chem Pert
Set type: genes differentially expressed after treatment with a drug or compound
Resource: https://clue.io/

Up-regulated or higher (51):
- IGFBP5 (insulin like growth factor binding protein 5)
- CHN2 (chimerin 2)
- CKS2 (CDC28 protein kinase regulatory subunit 2)
- IFIT1 (interferon induced protein with tetratricopeptide repeats 1)
- PBK (PDZ binding kinase)
- CDKN3 (cyclin dependent kinase inhibitor 3)
- BTG2 (BTG anti-proliferation factor 2)
- CCNG2 (cyclin G2)
- PBX1 (PBX homeobox 1)
- PDZK1IP1 (PDZK1 interacting protein 1)
- OLFM1 (olfactomedin 1)
- MSRA (methionine sulfoxide reductase A)
- SERPINA3 (serpin family A member 3)
- CTSK (cathepsin K)
- MDK (midkine)
- ATP1A1 (ATPase Na+/K+ transporting subunit alpha 1)
- GAS1 (growth arrest specific 1)
- PTTG1 (PTTG1 regulator of sister chromatid separation, securin)
- NFIL3 (nuclear factor, interleukin 3 regulated)
- ITM2A (integral membrane protein 2A)
- SPARCL1 (SPARC like 1)
- CDC25B (cell division cycle 25B)
- DDIT4 (DNA damage inducible transcript 4)
- AK4 (adenylate kinase 4)
- TPSB2 (tryptase beta 2)
- RARRES1 (retinoic acid receptor responder 1)
- ENPP1 (ectonucleotide pyrophosphatase/phosphodiesterase 1)
- SFRP1 (secreted frizzled related protein 1)
- IFI6 (interferon alpha inducible protein 6)
- FLNA (filamin A)
- CHRDL1 (chordin like 1)
- FXYD3 (FXYD domain containing ion transport regulator 3)
- ASS1 (argininosuccinate synthase 1)
- ACTN2 (actinin alpha 2)
- CFB (complement factor B)
- MMP7 (matrix metallopeptidase 7)
- IGFBP2 (insulin like growth factor binding protein 2)
- ST6GALNAC2 (ST6 N-acetylgalactosaminide alpha-2,6-sialyltransferase 2)
- TOB1 (transducer of ERBB2, 1)
- FGFBP1 (fibroblast growth factor binding protein 1)
- TNFSF10 (TNF superfamily member 10)
- SPON2 (spondin 2)
- MGP (matrix Gla protein)
- NR4A2 (nuclear receptor subfamily 4 group A member 2)
- ALDH1A1 (aldehyde dehydrogenase 1 family member A1)
- NIBAN1 (niban apoptosis regulator 1)
- SERPINF1 (serpin family F member 1)
- PAGE4 (PAGE family member 4)
- TPBG (trophoblast glycoprotein)
- TSC22D3 (TSC22 domain family member 3)
- TPSAB1 (tryptase alpha/beta 1)

Down-regulated or lower (46):
- SELL (selectin L)
- JUN (Jun proto-oncogene, AP-1 transcription factor subunit)
- LIMCH1 (LIM and calponin homology domains 1)
- CPM (carboxypeptidase M)
- TNIP1 (TNFAIP3 interacting protein 1)
- MAP7 (microtubule associated protein 7)
- SPINT2 (serine peptidase inhibitor, Kunitz type 2)
- TSPAN7 (tetraspanin 7)
- ENPP2 (ectonucleotide pyrophosphatase/phosphodiesterase 2)
- MYB (MYB proto-oncogene, transcription factor)
- GUCY1A1 (guanylate cyclase 1 soluble subunit alpha 1)
- CCL2 (C-C motif chemokine ligand 2)
- CD24 (CD24 molecule)
- ARG1 (arginase 1)
- TRIM2 (tripartite motif containing 2)
- TLR4 (toll like receptor 4)
- CLDN4 (claudin 4)
- PUF60 (poly(U) binding splicing factor 60)
- KRT18 (keratin 18)
- ETS2 (ETS proto-oncogene 2, transcription factor)
- EREG (epiregulin)
- ASPH (aspartate beta-hydroxylase)
- HMGA2 (high mobility group AT-hook 2)
- DDAH1 (dimethylarginine dimethylaminohydrolase 1)
- FOSL1 (FOS like 1, AP-1 transcription factor subunit)
- AMOTL2 (angiomotin like 2)
- LTF (lactotransferrin)
- MAGEA3 (MAGE family member A3)
- GRAMD2B (GRAM domain containing 2B)
- DUSP14 (dual specificity phosphatase 14)
- PON3 (paraoxonase 3)
- HPCAL1 (hippocalcin like 1)
- LGR5 (leucine rich repeat containing G protein-coupled receptor 5)
- ARL4C (ARF like GTPase 4C)
- PHLDA1 (pleckstrin homology like domain family A member 1)
- EDN1 (endothelin 1)
- CLU (clusterin)
- MAGEA6 (MAGE family member A6)
- IER3 (immediate early response 3)
- DKK1 (dickkopf Wnt signaling pathway inhibitor 1)
- TNS3 (tensin 3)
- RNASE6 (ribonuclease A family member 6)
- ARID5B (AT-rich interaction domain 5B)
- GADD45A (growth arrest and DNA damage inducible alpha)
- FZD5 (frizzled class receptor 5)
- NFKBIA (NFKB inhibitor alpha)

Set: LJP005 HS578T 3H-PF-477736-1.11
